Organism: Homo sapiens
Source: Harmonizome dataset Tahoe Therapeutics Tahoe 100M Perturbation Atlas
Set type: drug perturbation
Association: gene-drug perturbation associations by differential expression of gene following drug perturbation
Measurement: gene expression by RNA-seq

Increased expression (100):
AKAP12 HSP90AB1 HSP90B1 CENPF ASPH PLAT CDH13 SPARC ADAMTS6 HDAC9 EFNA5 MSN ENO1 TPM3 PTPN14 UAP1 ITGA2 MYADM DSPP NPM1 PDIA3 TOP2A DOCK5 MYL6 SET
FLNB ERRFI1 AHNAK2 CALM2 BZW1 MKI67 CDC42BPA DNAJC5 BCAP31 UACA PBX3 B2M ASH1L MCL1 SDCCAG8 PITPNC1 HSP90AA1 LNPEP E2F7 SEPTIN7 CEP170 EEF2 F3 HIVEP3 PLOD2
SPDL1 ARFGEF3 EZR PALM2AKAP2 IGFN1 EGFR CACNA2D3 PPFIBP1 YWHAG NT5E DGKG ACER3 ANXA1 EIF3A BPTF SAMD4A NOTCH2 RAI1 NFE2L1 ARPC2 POTEF PNN TLN1 ABL2 BNIP3L
C6orf62 KCNQ5 PABPC1 GPRC5A RPS6KA2 BOD1L1 ASCC3 MCFD2 BACE2 DCAF7 SMC4 RNASE1 PYGL MYH9 SLC2A3 PPP1R15A NSRP1 VMP1 PDLIM5 VIM SUPT6H SHB RASSF8 SCAPER DNMBP

Decreased expression (100):
- TMSB10 (thymosin beta 10)
- HSPA5 (heat shock protein family A (Hsp70) member 5)
- KCNMA1 (potassium calcium-activated channel subfamily M alpha 1)
- SERPINE1 (serpin family E member 1)
- FBN1 (fibrillin 1)
- COL1A2 (collagen type I alpha 2 chain)
- NDRG1 (N-myc downstream regulated 1)
- SLC25A37 (solute carrier family 25 member 37)
- LOXL2 (lysyl oxidase like 2)
- AUTS2 (activator of transcription and developmental regulator AUTS2)
- LMNA (lamin A/C)
- FNDC3B (fibronectin type III domain containing 3B)
- SQSTM1 (sequestosome 1)
- LOX (lysyl oxidase)
- MARCKS (myristoylated alanine rich protein kinase C substrate)
- ABCA1 (ATP binding cassette subfamily A member 1)
- ZFP36L1 (ZFP36 like 1 zinc finger CCCH-type)
- CCND1 (cyclin D1)
- SOD2 (superoxide dismutase 2)
- GAPDH (glyceraldehyde-3-phosphate dehydrogenase)
- COL3A1 (collagen type III alpha 1 chain)
- AHNAK (AHNAK nucleoprotein)
- TRIO (trio Rho guanine nucleotide exchange factor)
- MEIS2 (Meis homeobox 2)
- GPC6 (glypican 6)
- SERPINE2 (serpin family E member 2)
- HLA-B (major histocompatibility complex, class I, B)
- COL5A2 (collagen type V alpha 2 chain)
- P4HA2 (prolyl 4-hydroxylase subunit alpha 2)
- DCBLD2 (discoidin, CUB and LCCL domain containing 2)
- SCD (stearoyl-CoA desaturase)
- PTMA (prothymosin alpha)
- ABI3BP (ABI family member 3 binding protein)
- ANKRD10 (ankyrin repeat domain 10)
- SLC38A1 (solute carrier family 38 member 1)
- BHLHE40 (basic helix-loop-helix family member e40)
- AKT3 (AKT serine/threonine kinase 3)
- MSI2 (musashi RNA binding protein 2)
- SPAG9 (sperm associated antigen 9)
- LOC112694756 (uncharaterized LOC112694756)
- S100A6 (S100 calcium binding protein A6)
- MAP4 (microtubule associated protein 4)
- HLA-C (major histocompatibility complex, class I, C)
- PRSS23 (serine protease 23)
- THBS2 (thrombospondin 2)
- GNAS (GNAS complex locus)
- SEMA5A (semaphorin 5A)
- TNIP1 (TNFAIP3 interacting protein 1)
- ZBTB20 (zinc finger and BTB domain containing 20)
- SDK1 (sidekick cell adhesion molecule 1)
- DPYSL3 (dihydropyrimidinase like 3)
- DIRAS3 (DIRAS family GTPase 3)
- ACTN4 (actinin alpha 4)
- S100A4 (S100 calcium binding protein A4)
- NUFIP2 (nuclear FMR1 interacting protein 2)
- DLG1 (discs large MAGUK scaffold protein 1)
- ATP13A3 (ATPase 13A3)
- RRBP1 (ribosome binding protein 1)
- DKK3 (dickkopf Wnt signaling pathway inhibitor 3)
- TNFRSF10B (TNF receptor superfamily member 10b)
- RPL35A (ribosomal protein L35a)
- SLC5A3 (solute carrier family 5 member 3)
- COL5A1 (collagen type V alpha 1 chain)
- RAB7A (RAB7A, member RAS oncogene family)
- S100A10 (S100 calcium binding protein A10)
- RIGI (RNA sensor RIG-I)
- GOLGA4 (golgin A4)
- SLC39A14 (solute carrier family 39 member 14)
- PXDN (peroxidasin)
- WTAP (WT1 associated protein)
- TPT1 (tumor protein, translationally-controlled 1)
- NT5C2 (5'-nucleotidase, cytosolic II)
- KDM3A (lysine demethylase 3A)
- CD99 (CD99 molecule (Xg blood group))
- DIP2C (DIP2 acetate--CoA ligase C (putative))
- IGF2R (insulin like growth factor 2 receptor)
- FTL (ferritin light chain)
- GFPT1 (glutamine--fructose-6-phosphate transaminase 1)
- MBNL2 (muscleblind like splicing regulator 2)
- TPST1 (tyrosylprotein sulfotransferase 1)
- NF1 (neurofibromin 1)
- IFIH1 (interferon induced with helicase C domain 1)
- IFIT3 (interferon induced protein with tetratricopeptide repeats 3)
- IARS1 (isoleucyl-tRNA synthetase 1)
- FTH1 (ferritin heavy chain 1)
- RABGEF1 (RAB guanine nucleotide exchange factor 1)
- NAP1L1 (nucleosome assembly protein 1 like 1)
- SOX9 (SRY-box transcription factor 9)
- INSIG1 (insulin induced gene 1)
- COL8A1 (collagen type VIII alpha 1 chain)
- GTF2IRD1 (GTF2I repeat domain containing 1)
- COL4A2 (collagen type IV alpha 2 chain)
- IFI16 (interferon gamma inducible protein 16)
- TUBB (tubulin beta class I)
- ACTG1 (actin gamma 1)
- ARID4B (AT-rich interaction domain 4B)
- WDFY1 (WD repeat and FYVE domain containing 1)
- JAZF1 (JAZF zinc finger 1)
- MARCHF6 (membrane associated ring-CH-type finger 6)
- GNB1 (G protein subunit beta 1)

Gene set: Triclosan_A-172
Triclosan perturbation in A-172 cell line (Tahoe Therapeutics)
